Organism: Homo sapiens
Source: Harmonizome dataset LINCS L1000 CMAP Signatures of Differentially Expressed Genes for Small Molecules
Set type: small molecule perturbation
Association: gene-small molecule associations by differential expression of gene following small molecule perturbation
Measurement: gene expression by L1000 assay

Increased expression (25):
- SERPINB9 (serpin family B member 9)
- MT1X (metallothionein 1X)
- 1060P11.3
- UCHL1 (ubiquitin C-terminal hydrolase L1)
- ITGA5 (integrin subunit alpha 5)
- GLS (glutaminase)
- SATB1 (SATB homeobox 1)
- NUPR1 (nuclear protein 1, transcriptional regulator)
- LBP (lipopolysaccharide binding protein)
- SLC7A7 (solute carrier family 7 member 7)
- LCN2 (lipocalin 2)
- TPP1 (tripeptidyl peptidase 1)
- SLC37A4 (solute carrier family 37 member 4)
- FGB (fibrinogen beta chain)
- ETV5 (ETS variant transcription factor 5)
- VAMP8 (vesicle associated membrane protein 8)
- CP (ceruloplasmin)
- TFPI2 (tissue factor pathway inhibitor 2)
- STAT3 (signal transducer and activator of transcription 3)
- DEFB1 (defensin beta 1)
- ADM (adrenomedullin)
- SCNN1A (sodium channel epithelial 1 subunit alpha)
- KLF6 (KLF transcription factor 6)
- STEAP3 (STEAP3 metalloreductase)
- HMOX1 (heme oxygenase 1)

Decreased expression (42):
PTPRN2, VCAN, PTGER4, TFF1, ROBO1, XIST, LOXL1, GSTM3, MAPK13, LRRC17, TBC1D9, RGS5, GASK1B, PLN, SPARC, CXCL14, TLR4, MREG, PLAT, CCL20, PALLD, CRYBG1, EPS8, CFH, COL4A5,
SORD, SDC2, AGR2, FBN1, CPM, FHL1, COL14A1, CTSC, WWTR1, EVL, PDLIM3, TSPAN4, NR2F1, S100P, RRM2, RAB38, WNT5A

Set: BRD-K85606544_neratinib_MCF7_24_h_3.33_um
